Organism: Rattus norvegicus
Source: Enrichr library Drug Perturbations from GEO
Set type: genes differentially expressed after treatment with a drug or compound
Resource: http://www.ncbi.nlm.nih.gov/geo/

Up-regulated or higher (318):
Ablim3, Abracl, Acrv1, Acvr1c, Acyp2, Adra1d, Akap5, Akr7a2, Angptl4, Ano6, Apobec1, Arhgef3, Arpc4, Nat8f3, Atxn1, B3galnt1, Bag2, Bag5, Bcar3, Bccip, Bcl6, Bcor, Bdnf, Bhlhe40, Blvrb,
Bmp3, Bmper, Bysl, Cacybp, Camk1g, Castor2, Cbln2, Cd24, Cdhr1, Cdyl2, Cemip, Chac2, Chic1, Chst8, Nat8f5, Cmtm2a, Commd1, Commd6, Coprs, Coq10b, Coro1a, Cort, Crh, Crhbp, Cry1,
Ctrc, Ctu1, Cxcl12, Cyp26a1, Dcun1d5, Ddx21, Degs2, Dguok, Dip2b, Dmac1, Dnajb14, Dnajb5, Dnajb6, Dnph1, Dtwd2, Ebna1bp2, Ebpl, Edc4, Egr1, Egr2, Egr4, Emd, Enc1, Etv3, Etv5,
Exo5, Fam174a, Fam53a, Fbxl22, Fcho2, Fgf2, Fkbp3, Fmnl1, Fos, Fosb, Fosl2, Frg1, Gabra5, Galnt18, Glipr1, Gna11, Gna14, Gnb1, Gnb1l, Gne, Gpr83, Gpx7, Grb14, Grin2b, Gstcd,
Gtf2a2, Haghl, Hcrtr2, Heatr1, Hebp1, Hivep1, Homer1, Hsd17b4, Hsf1, Hspa1b, Hspa2, Hspa5, Hspb1, Ibsp, Id1, Idnk, Ifngr2, Ifrd1, Ift27, Igfbp3, Ilf3, Inhba, Irs2, Jund, Kcns1,
Kcns3, Kcnv1, Kctd4, Klf5, Klhl32, Larp6, Leo1, Lims2, C8h11orf87, Mrps6, Msh6, Adcy9, G2, LOC100911596, LOC100912205, Tsc22d1, LOC246267, Pja1, Traf5, Tcim, Wdr36, Tmem215, Lrif1, Lrrc47, Lrrtm1,
Lsamp, Lsm5, Lsm8, Lurap1l, Mas1, Mbip, Mcoln1, Mdc1, Med10, Med26, Med8, Mepe, Mettl22, Mettl5, Mex3b, Mgst2, Mia3, Mnat1, Mrpl39, Msra, Mtmr11, Mx2, Mycbp, Myl12a, Myom2,
Nae1, Nedd4l, Neurod6, Nherf2, Nip7, Nipsnap2, Noc4l, Nol4, Nos3, Nqo2, Nr4a3, Nrbf2, Nts, Nudt11, Ociad2, Ogfod2, Opn3, Orai1, Osbpl3, Otub2, Pabir1, Pak1ip1, Pamr1, Pcsk1, Pdcd2l,
Pde10a, Pdp1, Per2, Pex11b, Pf4, Pfdn4, Pir, Podxl, Polr1h, Polr2k, Pou3f1, Prag1, Prim2, Prl4a1, Prrc1, Psph, Ptgs2, Pxmp4, Rasd1, Rassf5, Rbfox2, Rbm14, Rbm22, Retsat, Rfx4,
Trmo, RGD1306928, C15h14orf119, Hdip1, RGD1309310, C2h4orf46, C8h11orf71, Rbis, Srarp, Rgs2, Rhpn2, Ric8a, Rmnd5b, Rnf113a2, Rnf8, Rpa3, Rpap2, Rpl22l1, Rprml, Rpusd1, RT1-N1, RT1-T24-4, Scg2, Schip1, Sec16b,
Serf1, Sf3b6, Sgsm1, Siglecf, Slc17a6, Slc25a53, Slc2a3, Slc35d3, Slc38a5, Slc4a7, Slc6a11, Slc7a5, Smarca1, Smc2, Smpdl3b, Snrnp27, Snrpd3, Snx16, St7, Stim2, Stoml2, Synj2, Syt12, Tacr3, Taf1b,
Tatdn3, Tbca, Tceal1, Tceal8, Tdg, Tefm, Tfcp2l1, Tgfbi, Timm9, Tle1, Tm2d3, Tmco6, Tmem119, Tmem150c, Tmem185a, Tmem33, Tmsb15b2, Tnfrsf21, Trpc6, Tsc22d3, Tslp, Ttc8, U2af1, Uap1, Uba5,
Uchl3, Usp27x, Vgf, Vip, Vstm2b, Vwa1, Wbp11, Wnt4, Wwc1, Xbp1, Xdh, Zcrb1, Zdhhc14, Zfp347, Zfp518a, Zfp61, Zfp637, Znhit3

Down-regulated or lower (282):
Abca8a, Abcb1a, Abcb1b, Abcg2, Abhd2, Abi3bp, Acer2, Adamts4, Adcy9, Adora2a, Alx1, Ankrd40, Ano4, Apol9a, Arhgap9, Arnt, Atf5, Atic, Atp13a5, Atxn2l, Axin2, Baz2b, Bcas1, Bcorl1, Bspry,
Cacnb3, Cacng5, Cacng8, Cadm4, Camk2a, Cav1, Ccdc125, Cd2, Cdc42bpa, Cdc42ep2, Chrm1, Chrnb2, Chst12, Chtf8, Cldn2, Cldn5, Clk1, Cnmd, Cox20, Cpeb4, Cpxm1, Crhr1, Crip1, Cspg5, Csrp2,
Ctnnal1, Cuedc2, Cxcl10, Cyria, Cyth1, Dab2, Dact2, Ddr1, Ddx3x, Dennd4a, Dlg2, Dlgap3, Dmpk, Drd2, Echdc1, Eepd1, Eif5a2, Elmod2, Eml1, Eml2, Enpp2, Enpp4, Ephx1, Epm2aip1, Epn1,
Erg, Ermn, Etnk2, F3, F5, Faim2, Fam76b, Farp1, Faxdc2, Fjx1, Fnbp1, Fnbp4, Folr1, Foxc1, Foxp4, Ftcd, Fzd2, Gas2l1, Gnal, Gng7, Grm2, Gtf2ird1, Hes5, Hipk2, Idi1,
Igdcc4, Inhbb, Insig1, Jakmip2, Kcnj10, Kcnj4, Kif5b, Klf3, Klk6, Kmt2e, LOC100125377, Zfp658, Adgra2, LOC100912093, LOC100912806, Hspg2, Spin2b, Nom1, LOC683399, Akap19, LOC687994, Unc80, Kiaa0586, Lrrc37a, Lrrc75a,
Luc7l2, Ly6h, Lzts2, Map1a, Map1b, Map3k7cl, Map7, Mapk3, Marf1, Mcam, Mdk, Mecom, Metrn, Mfap4, Mfrp, Mgst1, Micu3, Mlip, Mmp14, Mpeg1, mt-Co1, Mycl, Myrip, Nacc1, Nadk2,
Narf, Nim1k, Nit2, Nlgn1, Nlgn2, Npc2, Npr2, Nr1d1, Nr1d2, Nras, Nrxn2, Nucleolin, Nudt3, Nxph3, Olfml1, Opalin, P2rx4, Pabir2, Pafah1b1, Pah, Pcdh7, Pcdha13, Pds5b, Peli2, Pfkl,
Phlda1, Pkd1, Plcb4, Plekhh1, Pllp, Plod1, Pnisr, Pou2f1, Ppat, Ppfia3, Ppp1r14a, Ppp1r3c, Prim1, Prom1, Prr5l, Psmg3, Ptk7, Ptprr, Rab5c, Rasgef1c, Rasgrp3, Rassf3, Rbm25, Rbp4, RGD1308143,
Jhy, C13h1orf115, Fmnl2, Taf4b, C11h21orf91, Steep1, Rgs5, Rhoq, Rims1, Rnf6, Rph3a, Rsrp1, Rsu1, RT1-CE16, S100a5, Scaf1, Scd, Scn8a, Sema3b, Serpinb9, Shc4, Slc12a2, Slc17a7, Slc24a2, Slc28a2,
Slc39a5, Slc40a1, Slc44a2, Slc4a2, Slc7a1, Slc8a2, Slc9a9, SLCO1A2, Slco1a5, Slco1c1, Snx19, Sostdc1, Sox10, Sparc, Stard10, Stk17b, Syngap1, Syt11, Taok1, Tbccd1, Tfrc, Tgfbr2, Thrsp, Tjp1, Tmem98,
Tnpo1, Tnr, Tpcn1, Trh, Tspan2, Ttc27, Ttr, Tubb4a, Ube2n, Ube2q2, Unc13c, Unc5a, Unc5b, Ung, Usp2, Vbp1, Vcam1, Vof16, Vps13a, Whrn, Wnt9a, Xpnpep3, Zbtb6, Zc3h7b, Zfp365,
Zfp385a, Zfp597, Zfr2, Zhx1, Zmiz2, Zfp9, Zfp467

Gene set: permethrin DB04930 rat GSE7955 sample 2792
Study: GSE7955
